Set: Vecuronium
Species: Homo sapiens
Database: Enrichr library LINCS L1000 Chem Pert Consensus Sigs
Set type: genes differentially expressed after treatment with a drug or compound
Resource: https://maayanlab.cloud/sigcom-lincs/#/Download

Up-regulated or higher (247):
ABCC4, ADARB1, AKR7A2, ALOX5, ALOX5AP, AMMECR1, ANGPT1, ANP32E, AQP3, AUTS2, AZGP1, AZU1, BATF3, BBOX1, BRIP1, BTBD3, CA2, CALB1, CALM3, CALR, CBX1, CBX3, CCL22, CCNA2, CCND2,
CCP110, CCT6A, CD52, CDC20, CDC25B, CDC42EP3, CDT1, CEBPA, CEMIP, CHI3L1, CLC, CLEC11A, CLTC, CNN3, COL9A2, COTL1, CPA3, CRELD2, CRYM, CTSV, CXADR, CXCL14, DDX60, DLD, DLGAP5,
DNAAF2, DNM1L, DSC1, DSCC1, DSP, ENAH, ENC1, ESRP1, EXOC5, EZH2, FARSA, FEN1, FGFR3, FLG, FNDC3B, FOLR1, FSCN1, FZD5, GALC, GALNT3, GATA2, GGCT, GINS2, GREM1, GSDMB,
HES1, HMG20B, HOMER3, HOOK2, HOPX, HSDL2, IER2, IGLL1, IKBKE, IL27RA, IMPA2, INTS8, IPO5, ITGA4, ITM2C, KDM6A, KIF20A, KIF23, KLK10, KLK5, KLK6, KLK7, KLK8, KPNA3, KRT10,
KRT17, KRT2, KRT7, LGALS1, LGALS9, LGR5, LIMCH1, LMNB1, LMNB2, LPCAT1, LRIG1, LSM5, LY6E, MACF1, MAGEA3, MAGEA6, MAP7, MARCKSL1, MCM10, MCM4, MCTP2, MDFIC, MDK, MELK, MKI67,
MLC1, MMP9, MS4A3, MTERF3, MTRR, MUC16, MYB, MYBL1, MYBL2, NCK1, NFE2L3, NKX3-1, NLRP2, NPR3, NPTX1, NREP, NRIP1, NRP1, NUP160, NUSAP1, NXN, ODC1, P3H2, PACSIN3, PAXBP1,
PBX3, PCLAF, PCNA, PCOLCE, PDZRN3, PIK3CA, PLK1, PLSCR3, PMM2, POLE2, POP4, POSTN, PRDX2, PRG2, PRIM2, PRKAR2B, PRKD3, PRODH, PRR15L, PSMD10, PTPRZ1, PUDP, PUF60, RAB25, RAC2,
RAD21, RANBP1, RANBP6, RARRES1, RESF1, REST, RHOBTB3, RIPK4, RNF138, RRM2, RRS1, SCGB2A1, SERPINE2, SKP2, SLAMF1, SLC2A3, SLC4A4, SMAD6, SMC1A, SMCHD1, SNRPD1, SORL1, SPDL1, SPON1, SPRED2,
SSBP2, STK17A, STK26, STUB1, SUMO3, SUV39H1, TACSTD2, TASOR2, TBC1D31, TBC1D4, TCN1, TENM3, TES, THAP11, TK1, TMEM131L, TMEM158, TMEM45A, TMPRSS3, TNC, TNFRSF11B, TOP2A, TPSAB1, TPSB2, TPX2,
TRIM13, TRIP13, TRMT5, TSPYL5, TUBB4B, TWSG1, TYMS, UBA2, UBE2C, UPF3B, URI1, VBP1, VCPKMT, WFDC2, WNT5A, YES1, ZIC1, ZNF146, ZNF302, ZNF318, ZNF45, ZNF586

Down-regulated or lower (247):
ABCA8 ABCC5 ABCG2 ABHD3 ACAT1 ACAT2 ACKR1 ACKR3 ADAMDEC1 ADH1B ADIPOR1 ADIRF AKR1B10 ALDH1A1 ALDH1A2 ALDH2 AMIGO2 ANG ANXA1 APOD ARG2 ARPP19 ASPN ATP6V1D ATP6V1G1
ATP9A ATRAID BBX BLNK BSG BUD23 CALCRL CCR5 CD14 CD55 CD93 CDIPT CDKN1A CFD CFH CHAC1 CHGB CHRDL1 CHST15 CLCA4 CLEC3B CLGN CLU COQ8A CPB2
CRCT1 CSRP1 CST3 CTSA CTSL CXCL3 CXCL5 CYB5R1 CYP2E1 CYP3A5 CYP3A7 CYP51A1 DCLK1 DDIT3 DDIT4 DEPP1 DHRS7 DKK1 DNAJA3 DNAJC12 DNAJC6 DNASE2 DPYSL3 DUSP5 EEF1A2
EFHD1 EIF1AY EIF4EBP1 EMC3 EMC7 EMCN EMP1 ENPP1 EPB41L3 EPHX1 ERP29 ESR1 FADS2 FGL2 FHL1 FKBP11 FKBP2 FN1 FUCA1 GAA GALNT14 GBP2 GHITM GLTP GPC3
GPX1 GPX2 GPX3 GULP1 GYG1 HEXB HMOX1 HSPA1A HTATIP2 HTR2B IER3 IFI27 IGFBP1 IKZF1 INHBB INHBE INSIG1 ISCU ITIH2 JAM2 KCMF1 KDM5D KRT6A KYNU L1CAM
LAP3 LEPROT LMOD1 LRP10 LSP1 LY96 LYZ MAGED2 MAN2A1 MAP1LC3B MBP MCOLN1 MCTP1 MEP1A MGP MLPH MS4A4A MSMO1 MSX1 MT1E MT1F MT1G MT1H MT1HL1 MT2A
MTHFD2 MTUS1 MXI1 MYBPC1 MYH11 NANS NCAM1 NMNAT2 NOTCH1 NPDC1 NPY1R NTRK2 NUPR1 OMD OPHN1 P2RX4 PCSK6 PDE8B PDLIM5 PEBP1 PEG3 PFKM PHLDA1 PIK3IP1 PIP
PIP4K2C PLN PNMA1 PRKCH PSAP PTGIS PWP1 R3HDM2 RAB11FIP1 RAD23B RAP1GAP RBKS RBM47 RETREG2 RGS5 RHOB RNASET2 RND1 RNF103 RNF13 RPS4Y1 RRAGC RRAGD RTN4 SAT1
SCD SCN3A SELE SELENOP SELP SERINC5 SERPINA3 SFN SGPL1 SLC17A5 SLC38A1 SLC3A2 SLC6A8 SLC7A1 SORBS1 SORBS3 SPARCL1 SQSTM1 SRC SRPRB SRPX STC2 STMN2 STOM STXBP2
SYT1 TBC1D9 TCF4 TESC TFPI THBS2 THBS3 TLR4 TM4SF1 TM4SF4 TMEM176B TNFAIP2 TNXB TSPAN7 TXNL1 VAT1 VCAM1 VEGFC VWF WASHC3 WDR1 YIPF6
